# BRD-K24132293_-666_MCF7_6.0_h_10.0_um

Organism: Homo sapiens
Source: Harmonizome dataset LINCS L1000 CMAP Signatures of Differentially Expressed Genes for Small Molecules
Set type: small molecule perturbation
Association: gene-small molecule associations by differential expression of gene following small molecule perturbation
Measurement: gene expression by L1000 assay

Increased expression (73):
1060P11.3, AKAP8L, APBB2, APPBP2, ATF3, ATF4, BCHE, BZW2, CAV1, CAV2, CCN1, CCNL1, CENPU, CITED2, DDIT4, DNAJB1, DUSP5, EGR1, EGR2, EGR3, EIF5, EZR, FABP7, FN1, FOS,
FOSB, FOSL1, GADD45A, GADD45B, GPM6A, GRIA2, H2BC12L, HERPUD1, HMOX1, HSPA1A, HSPA6, IER5, IGFBP7, IL18, JUN, JUNB, JUND, KCNMA1, KCTD5, KDM3A, KLF4, LOC100505650, MAFF, MEIS1, MEIS2,
MICAL3, NDRG1, NR4A1, NR4A2, NR4A3, NT5E, OLFML2A, PHLDA1, PLTP, PPP1R15A, REEP1, RGS1, RGS2, SGK1, SIK1, SORBS1, SYT1, TDO2, TIPARP, TMEM255A, TXNL4B, YPEL5, ZFP36

Decreased expression (40):
ABLIM1 ACKR3 ASS1 ATF1 B3GNT1 CA12 CD58 CDC50B CTSH CXCL14 DENND2D EPCAM GATA3 HES1 IGF1R KCTD12 KLHL9 KRT7 LSM5 LYZ MBP MED28 MGP MUC1 MYC
NAV2 NFKBIA NOLC1 NRIP1 PRKCH PRORP RBM47 RPS27L RRS1 SLC39A6 SLC39A8 SORL1 SOX4 TACSTD2 VCAN
